Set: GSE200099 2 V 1 HONOKIOL HUMAN
Species: Homo sapiens
Database: Enrichr library RummaGEO DrugPerturbations 2025
Study: GSE200099
Set type: genes differentially expressed after treatment with a drug or compound
Resource: https://rummageo.com/

Up-regulated or higher (23):
- A4GALT (alpha 1,4-galactosyltransferase (P1PK blood group))
- ABCG1 (ATP binding cassette subfamily G member 1)
- ACSL1 (acyl-CoA synthetase long chain family member 1)
- AP1S2 (adaptor related protein complex 1 subunit sigma 2)
- ASPRV1 (aspartic peptidase retroviral like 1)
- CAPN9 (calpain 9)
- CFAP20DC (CFAP20 domain containing)
- COBLL1 (cordon-bleu WH2 repeat protein like 1)
- CSH2 (chorionic somatomammotropin hormone 2)
- CTSD (cathepsin D)
- DUSP29 (dual specificity phosphatase 29)
- HMX3 (H6 family homeobox 3)
- MGARP (mitochondria localized glutamic acid rich protein)
- PNPLA3 (patatin like domain 3, 1-acylglycerol-3-phosphate O-acyltransferase)
- PRAC1 (PRAC1 small nuclear protein)
- RHOD (ras homolog family member D)
- SPAG9 (sperm associated antigen 9)
- SPMIP10 (sperm microtubule inner protein 10)
- TEX28 (testis expressed 28)
- TM4SF1 (transmembrane 4 L six family member 1)
- TRIM29 (tripartite motif containing 29)
- ZNF280A (zinc finger protein 280A)
- ZNF860 (zinc finger protein 860)

Down-regulated or lower (15):
- ACTC1 (actin alpha cardiac muscle 1)
- APOB (apolipoprotein B)
- AXIN2 (axin 2)
- FAM89B (family with sequence similarity 89 member B)
- FGB (fibrinogen beta chain)
- FGG (fibrinogen gamma chain)
- HOXB2 (homeobox B2)
- IL7 (interleukin 7)
- LY6G5C (lymphocyte antigen 6 family member G5C)
- MYH7 (myosin heavy chain 7)
- MYL2 (myosin light chain 2)
- MYOZ2 (myozenin 2)
- NPAS3 (neuronal PAS domain protein 3)
- RUNDC3B (RUN domain containing 3B)
- SELENOV (selenoprotein V)
